Organism: Homo sapiens
Source: Enrichr library LINCS L1000 Chem Pert
Set type: genes differentially expressed after treatment with a drug or compound
Resource: https://clue.io/

Up-regulated or higher (67):
- BST2 (bone marrow stromal cell antigen 2)
- CDR2L (cerebellar degeneration related protein 2 like)
- IKZF1 (IKAROS family zinc finger 1)
- COL1A1 (collagen type I alpha 1 chain)
- LYPD3 (LY6/PLAUR domain containing 3)
- GPRC5B (G protein-coupled receptor class C group 5 member B)
- ID3 (inhibitor of DNA binding 3)
- MMP7 (matrix metallopeptidase 7)
- ADAM12 (ADAM metallopeptidase domain 12)
- HOMER2 (homer scaffold protein 2)
- CDH2 (cadherin 2)
- VCAM1 (vascular cell adhesion molecule 1)
- HSPB1 (heat shock protein family B (small) member 1)
- FABP7 (fatty acid binding protein 7)
- APOL1 (apolipoprotein L1)
- HSPG2 (heparan sulfate proteoglycan 2)
- TMEM45A (transmembrane protein 45A)
- DSP (desmoplakin)
- KRT23 (keratin 23)
- NUPR1 (nuclear protein 1, transcriptional regulator)
- CNPY3 (canopy FGF signaling regulator 3)
- NR1D2 (nuclear receptor subfamily 1 group D member 2)
- CXCL12 (C-X-C motif chemokine ligand 12)
- IGFBP3 (insulin like growth factor binding protein 3)
- CLIC3 (CLIC family member 3)
- LOX (lysyl oxidase)
- SLC2A1 (solute carrier family 2 member 1)
- TRIM29 (tripartite motif containing 29)
- TNFAIP2 (TNF alpha induced protein 2)
- S100A7 (S100 calcium binding protein A7)
- MYL9 (myosin light chain 9)
- TRIM16 (tripartite motif containing 16)
- ID4 (inhibitor of DNA binding 4)
- CDH3 (cadherin 3)
- LY6D (lymphocyte antigen 6 family member D)
- VLDLR (very low density lipoprotein receptor)
- KRT13 (keratin 13)
- SLPI (secretory leukocyte peptidase inhibitor)
- COL1A2 (collagen type I alpha 2 chain)
- RCAN1 (regulator of calcineurin 1)
- KRT17 (keratin 17)
- GCLC (glutamate-cysteine ligase catalytic subunit)
- DCN (decorin)
- AEBP1 (AE binding protein 1)
- ATP2B4 (ATPase plasma membrane Ca2+ transporting 4)
- STOM (stomatin)
- CRISPLD2 (cysteine rich secretory protein LCCL domain containing 2)
- DEPP1 (DEPP autophagy regulator 1)
- CSRP2 (cysteine and glycine rich protein 2)
- P3H2 (prolyl 3-hydroxylase 2)
- FZD7 (frizzled class receptor 7)
- KRT16 (keratin 16)
- KRT14 (keratin 14)
- SELENOP (selenoprotein P)
- ASS1 (argininosuccinate synthase 1)
- C1S (complement C1s)
- CRYAB (crystallin alpha B)
- SPOCK2 (SPARC (osteonectin), cwcv and kazal like domains proteoglycan 2)
- PALLD (palladin, cytoskeletal associated protein)
- AQP3 (aquaporin 3 (Gill blood group))
- SPARC (secreted protein acidic and cysteine rich)
- C1R (complement C1r)
- TPM1 (tropomyosin 1)
- LGALS3BP (galectin 3 binding protein)
- CYP1B1 (cytochrome P450 family 1 subfamily B member 1)
- ERBB2 (erb-b2 receptor tyrosine kinase 2)
- EFHD1 (EF-hand domain family member D1)

Down-regulated or lower (76):
- ACOT9 (acyl-CoA thioesterase 9)
- AGR2 (anterior gradient 2, protein disulphide isomerase family member)
- AKAP12 (A-kinase anchoring protein 12)
- AREG (amphiregulin)
- AVL9 (AVL9 cell migration associated)
- BCL2A1 (BCL2 related protein A1)
- BZW1 (basic leucine zipper and W2 domains 1)
- C4BPA (complement component 4 binding protein alpha)
- CAB39 (calcium binding protein 39)
- CALML4 (calmodulin like 4)
- CCND2 (cyclin D2)
- CD36 (CD36 molecule (CD36 blood group))
- CD52 (CD52 molecule)
- CEACAM5 (CEA cell adhesion molecule 5)
- CEACAM6 (CEA cell adhesion molecule 6)
- CEP57 (centrosomal protein 57)
- CIB1 (calcium and integrin binding 1)
- CPA3 (carboxypeptidase A3)
- CYCS (cytochrome c, somatic)
- DDX17 (DEAD-box helicase 17)
- DUSP4 (dual specificity phosphatase 4)
- DUSP5 (dual specificity phosphatase 5)
- DUSP6 (dual specificity phosphatase 6)
- EGR1 (early growth response 1)
- EGR2 (early growth response 2)
- EGR3 (early growth response 3)
- EIF1AX (eukaryotic translation initiation factor 1A X-linked)
- EREG (epiregulin)
- ETV1 (ETS variant transcription factor 1)
- FABP4 (fatty acid binding protein 4)
- G0S2 (G0/G1 switch 2)
- GAL (galanin and GMAP prepropeptide)
- GALNT6 (polypeptide N-acetylgalactosaminyltransferase 6)
- GEM (GTP binding protein overexpressed in skeletal muscle)
- GGCT (gamma-glutamylcyclotransferase)
- HBEGF (heparin binding EGF like growth factor)
- IGF2BP3 (insulin like growth factor 2 mRNA binding protein 3)
- LMO3 (LIM domain only 3)
- LPXN (leupaxin)
- LSM5 (LSM5 homolog, U6 small nuclear RNA and mRNA degradation associated)
- LY96 (lymphocyte antigen 96)
- MAD2L1 (mitotic arrest deficient 2 like 1)
- MAP7 (microtubule associated protein 7)
- METTL5 (methyltransferase 5, N6-adenosine)
- MMP1 (matrix metallopeptidase 1)
- MMP3 (matrix metallopeptidase 3)
- MTERF3 (mitochondrial transcription termination factor 3)
- MYH11 (myosin heavy chain 11)
- MYO1B (myosin IB)
- NGRN (neugrin, neurite outgrowth associated)
- NRGN (neurogranin)
- NRP1 (neuropilin 1)
- NT5E (5'-nucleotidase ecto)
- PEX11A (peroxisomal biogenesis factor 11 alpha)
- PFDN4 (prefoldin subunit 4)
- PHKA1 (phosphorylase kinase regulatory subunit alpha 1)
- PHLDA1 (pleckstrin homology like domain family A member 1)
- PID1 (phosphotyrosine interaction domain containing 1)
- PLN (phospholamban)
- PRKCB (protein kinase C beta)
- PRSS3 (serine protease 3)
- PUDP (pseudouridine 5'-phosphatase)
- RAPGEF5 (Rap guanine nucleotide exchange factor 5)
- RGS1 (regulator of G protein signaling 1)
- RNASE1 (ribonuclease A family member 1, pancreatic)
- RRAS2 (RAS related 2)
- SFTPA2 (surfactant protein A2)
- SFTPB (surfactant protein B)
- SGK1 (serum/glucocorticoid regulated kinase 1)
- SLC20A1 (solute carrier family 20 member 1)
- SOX9 (SRY-box transcription factor 9)
- SPATS2L (spermatogenesis associated serine rich 2 like)
- STX1A (syntaxin 1A)
- TIMP1 (TIMP metallopeptidase inhibitor 1)
- TOX3 (TOX high mobility group box family member 3)
- TSPAN8 (tetraspanin 8)

Set: LJP006 HME1 24H-selumetinib-0.37
